Set: myclobutanil
Species: Homo sapiens
Database: Harmonizome dataset LINCS L1000 CMAP Chemical Perturbation Consensus Signatures
Set type: small molecule perturbation
Association: gene-small molecule associations by differential expression of gene following small molecule perturbation
Measurement: gene expression by L1000 assay

Increased expression (314):
PRKAG2, KCNH2, BCL7B, LINC00574, ASIC4, TAF5L, KLF1, DGCR5, GLYR1, PLCB4, ALOX5AP, LMTK1, STMN4, STAT1, DFFB, SOCS3, RARRES1, YWHAH, DYRK2, PAK6, MATN3, ALDH1A3, SCRG1, METTL13, VPREB3,
MMP12, ACAN, KRCC1, ACAT2, FRS2, BCL6, SLC5A2, CAPN5, SLC2A1, KRT19, TERF2, BRSK2, SUSD5, SLC2A5, PTGER2, CPED1, NRXN2, S100A6, NFE2, LRP8, BCL11A, TICAM1, CNTRL, ANKRD17, SLC1A6,
MUC2, EPN2, RNF123, FCRL2, SYK, P4HA2, PPFIA2, FAM163A, PCDH9, PICALM, RASAL2, GPR17, PPIA, ASH1L, PDHX, GATA1, POPDC2, PARVA, CCL11, TMEM186, MDM2, HSPA12A, LPP, ATP2B4, SEZ6L,
C14orf93, SUV39H1, TRIB2, NSF, GMIP, NDST3, SOCS7, CRTC1, MED13, MC1R, MYOZ3, ERC1, GPX7, EFNA1, CDK6, ZNF767P, OAZ3, RASA2, MLH1, KCTD3, SLC7A4, LALBA, CEP68, GDAP1L1, ZNF280A,
AKAP6, H2BC9, CASK, PTK2B, ZDHHC6, AOC1, FERMT1, CSF2RA, NOX1, COXFA4L2, DPEP1, TFR2, ERCC4, CEACAM1, SOX2, AVIL, UBA6, DRD2, CDH13, DNAAF8, CELP, IRF1, PTPRO, SORBS1, SESN1,
MACROH2A2, RC3H2, PFKP, PPFIA4, HACD1, YEATS2, SERTAD2, REXO5, KCNK2, NCOA3, MBTPS2, CUL1, RPS10, EPHB3, FRYL, RAB3GAP1, STK38, MT1M, MAN2B2, FAM131B, PLK3, MAP2K6, DUOX2, SLC22A13, DAP3,
SLC12A1, MYT1, HK2, DHRS3, PREB, UBP1, LDAH, ECE2, PAEP, CAND1, ACVR1, DUSP21, ZNF506, HSD11B1, PAK2, TNFSF8, GPR35, CITED2, GSTT1, RLBP1, NOX4, RAB21, PLEKHA6, PLEKHJ1, NVL,
KCNAB1, ACTR2, MFGE8, USP7, P2RX7, PDCD6IP, AQP6, BRD2, MTERF4, PREP, PLEKHF2, CNNM1, DERA, EPHA1, MTF2, ROCK2, MRNIP, DYNC1I1, KPNA1, GALNT14, TRIP13, ERI2, PKLR, ZNF215, ACSL3,
KANK1, ST8SIA1, ACRV1, GLI3, PLAU, APLP2, SLC35E3, NUP210, PSG6, ZXDB, TLX2, RNF208, MED13L, ZNF778, RXRG, ITGB1BP1, ZDHHC4, HIPK3, FUT3, COX8A, TRIM14, NUP160, ZNF467, KLK11, ANKS1B,
CAB39, GK3, TBC1D1, VCAN, PALLD, GRIA1, ARHGAP5, NT5DC3, VDAC2, TMEM183A, MEN1, FAM53B, KCNB1, CHM, NPHS2, CLEC5A, ALDH5A1, IDI2-AS1, RMND5A, USP2, RPL39, LYL1, CNNM4, PSTPIP1, GPR85,
SLC25A30, MME, TRIP12, GPSM2, FA2H, SLC29A2, WAC, PRKCA, AFF4, GRIN2B, USP33, CDKN2A, MYD88, SULF1, TRNAU1AP, BSN, TMEM258, ADD3, PDCD4, DCX, ACTL8, DVL3, CYB5R2, H2BC21, ZBTB18,
NPM3, CTSB, KIF20A, GPR75, USP29, TESPA1, ORMDL2, PRPH, TULP2, ANK1, SLC6A15, CHMP3, JCAD, RPLP1, HLA-F-AS1, XPNPEP1, ELANE, ANTXR1, SLC22A8, GJB3, NKIRAS2, C1orf21, SMPX, KPNA4, CCL7,
IL1R2, MCM3AP-AS1, SH3BP5, ZNF444, CLDN15, INHBA, EDAR, BCL2L13, PCBP1, GNA11, CDIP1, FNDC11, NCAN, ABCC8

Decreased expression (310):
CD320, C2CD5, TLE1, ABHD6, SDCBP, ADGRE1, RALA, ZNF266, CSF2, TARBP1, GSTZ1, CASP7, ZNF384, RGS3, WHRN, DUSP22, DZANK1, WLS, HYAL2, SPATA2, HMGXB4, IL3, PITPNB, DNMT3A, NDUFS6,
CACNA2D2, POGLUT2, TMPRSS15, MLLT3, ZNF586, EBI3, ADH5, YJU2, IL2, FGFR4, NR3C1, CCT5, SLC7A10, HIF3A, CD5L, TCEA1, IL13, DHDDS, BDH2, ARGLU1, HPSE, NETO2, GCN1, ZNF134, TSPAN4,
SCTR, ZNF155, ABCD4, DYNC2H1, CERS4, ZNF204P, VPS37B, ABCG4, NDST4, POU5F1B, ZBTB32, NRCAM, RFX5, DENND2B, ZNF426, ZNF587, NCOA4, NUP85, DNAJC17, ADNP2, ROBO3, LAMB2, FAM124B, MAP2K5, EIF3G,
RPS5, TBX10, CLDN6, BCL2L10, FOXN3-AS2, SAP30BP, RET, PIGT, EGFL7, RESF1, INTS13, PAK4, NOVA1, GEMIN4, SHOX2, ZNF606, CISD1, NR1H2, NELFE, MAPKAPK5, SEPHS2, GDF2, LGR4, RAB11FIP1, PICK1,
PLA2G4C, PHC1, JAM3, TRAFD1, TMEM63A, DOCK1, PPCDC, IFNG, ZBTB17, TMEM268, LRP5L, IMPDH2, ZNF484, YARS2, MTARC2, DFFA, PSMB7, VRTN, MAGEL2, MSRB1, ETV7, SLC49A3, CCNB1IP1, FGFR3, MRM3,
FZD5, AHCY, PLAGL1, GOLT1B, MAPRE1, RFC2, FGF23, DGLUCY, CCDC30, FBXL7, SH2D3C, RASSF8, TPBG, RBM23, HACD3, CFAP45, GINS4, HOXA3, KRTAP1-3, PPFIBP2, GPN2, TBKBP1, ARMH3, PMF1, CAAP1,
SLAMF1, LINC01565, ELOVL2, WBP11, COL4A3, MRPL28, IL4, GNG11, IL11RA, PNMA2, TBC1D8, ZNF136, PLOD1, KCNC3, ICE1, HCN4, ALPL, PTCH2, CENPE, LARP7, OR1A1, ZNF208, LINC00474, ROBO4, MTA1,
TM2D3, ADGRV1, PECR, TCN2, CD28, HMGCS2, TRIM21, NR4A1, PCCB, OR7C2, JMJD7, PAIP1, ECI1, FRZB, POU4F2, TNR, PCDHB12, THOP1, UBIAD1, MKRN3, SLC6A3, GDNF, BLTP3B, ALG12, DDRGK1,
IL15RA, ZNF334, MANBA, KDM8, RFC5, PLCB3, ICAM3, SOHLH2, IMPA1, ANAPC13, ARFGEF2, ARHGEF40, S1PR1, GLRB, SSX3, DPPA4, DMD, MSC, NUDT2, SERHL2, MTG1, FGF13, HTRA1, RPS9, DDX27,
ZNF264, CEP83, NUDT15, TGS1, SPAG1, SLC5A7, SRSF5, MCOLN3, AQP3, PTMS, NBN, MAN1B1, THBD, ATP5F1A, CENPBD2P, EBLN2, ARHGEF7, N4BP1, APTX, TACC1, ALPK3, MAP7D3, ACVR2B-AS1, GOLM1, GLDC,
DKK2, KAT2A, PTK7, MBD1, MORF4L2, SLAMF7, KRR1, TBP, OSGEP, DDX43, GNA15, FGFR2, PRKAR2A, PTK2, VSTM4, BMPR1A, TCF7L2, ENTPD1, GP5, LPCAT3, ITFG1, DOP1A, ADGRE3, KRT84, IL12RB2,
TYW2, RAB11A, UBXN2B, ARMC9, POU5F1P3, AICDA, KCNG2, WHR1, NAXD, MUL1, KPTN, SGSH, CHKA, RBMX, CD2AP, ENPP4, LAMA1, SRSF6, SIK1, TLX1, RTF1, NRG2, TOMM34, PKD2L1, GLI1,
QRICH1, ZNF335, WWP1, BTN2A2, SPRY1, KIF25, IFT74, PCSK2, SZRD1, ZNF133
